BF-27-HP68_0.01uM
Homo sapiens, Harmonizome dataset NIBR DRUG-seq U2OS MoA Box Gene Expression Profiles

Dose=0.01uM, Argyrin A, Apoptosis Inducers;Proteasome Inhibitors;GFM1 inhibitor targeting GFM1 (Novartis, 11104823)

Link: https://pubchem.ncbi.nlm.nih.gov/compound/11104823
Set type: drug perturbation
Association: gene-drug perturbation associations by differential expression of gene following drug perturbation
Measurement: gene expression by RNA-seq

Increased expression (1):
PPDPF

Decreased expression (4):
- TIMMDC1 (translocase of inner mitochondrial membrane domain containing 1)
- GOLPH3L (golgi phosphoprotein 3 like)
- PPP3CA (protein phosphatase 3 catalytic subunit alpha)
- GGH (gamma-glutamyl hydrolase)
